Organism: Homo sapiens
Source: Enrichr library LINCS L1000 Chem Pert Consensus Sigs
Set type: genes differentially expressed after treatment with a drug or compound
Resource: https://maayanlab.cloud/sigcom-lincs/#/Download

Up-regulated or higher (245):
ABCA3, ABCB6, ACOT7, ACTN1, ADAMDEC1, ADNP2, ADO, AEBP1, AGR2, AHNAK, AHR, AKAP12, AKR7A2, ALDH1A2, AMPH, ANOS1, ARG1, ARHGEF10, ARHGEF3, ARL4A, ARL4C, ASAP2, ASNS, ATP1A1, ATP9A,
AZU1, BAD, BSCL2, C1QB, C1R, C1S, C2, CANT1, CCDC92, CCL8, CCR2, CD1E, CD4, CD40, CDC25B, CEBPD, CENPX, CFAP20, CFD, CFH, CHI3L1, CHI3L2, CHP2, CHST2, CLGN,
CLU, COL6A3, COPS7A, CRK, CST3, CSTA, CTSH, CXCL10, CXCL13, CXCL9, CYCS, CYP4B1, DCLK1, DCN, DCXR, DEFB1, DNAJA3, DNM3, DNPEP, DPYSL2, DPYSL3, ECM2, EDNRA, EIF3B, ELANE,
ELAVL4, ELF5, ELOVL4, EMP2, EMP3, EPHA3, ERLIN1, ESR1, F13A1, FAM107A, FASN, FCER1G, FCGBP, FIS1, FKBP1B, FOXD1, FRMD4A, FSD1, FXYD3, FXYD6, GABRE, GALE, GAP43, GNA11, GPM6A,
GPM6B, HAL, HLX, HSD11B1, HSD17B2, ID4, IL13RA2, IRS2, JAG1, JAM2, KAZN, KCND3, KLK11, L1CAM, LHFPL6, LMO4, LTBP4, LYST, MAFB, MAGEB2, MAP3K4, MAPK6, MCUB, MED13L, MEIS2,
MEOX2, MLPH, MMP2, MOCOS, MRPS16, MRTO4, MS4A3, MS4A6A, MSLN, MTMR4, MYH10, NAP1L3, NCAM1, NCOR2, NDRG4, NEFH, NELL2, NFKB2, NID1, NLRP3, NME1, NOL11, NOSIP, NOTCH1, NOTCH2,
NPTX2, NUP85, OLFM4, PARP2, PARP6, PCGF2, PDZD2, PEG3, PIEZO2, PLK2, PMP22, POLG2, PON3, PPRC1, PRDX2, PRKAR2B, PRPF8, PRPH, PRTN3, PTGER4, PTGES, PTX3, RAI2, RHOBTB3, RIMS3,
RNASE2, RNF138, ROBO1, SCG2, SCO2, SEMA3F, SERPINA3, SERPINB4, SERPINF1, SERPING1, SFRP4, SFTPD, SH3BP4, SHLD2, SHOX2, SHROOM2, SKP1, SLC1A3, SLC20A1, SLC24A3, SLC26A2, SLC39A14, SLC5A6, SLC6A14, SLPI,
SMC1A, SMG8, SNAI2, SOX11, SOX9, SPARCL1, SPOCK2, SRRT, SST, STAR, STC2, STEAP3, STMN2, SUPV3L1, SYT1, SYT17, TCF4, TENT4A, TENT5A, TFAM, TFRC, TIMP1, TMEM158, TMEM164, TMEM255A,
TNFRSF17, TOB1, TOX3, TRIB2, TRIM37, TTLL12, TXNL4A, UBE2Z, UGCG, UQCRH, USP7, UST, WASL, WDR7, WT1, ZBTB24, ZCCHC2, ZNF423, ZNF512B, ZNF593

Down-regulated or lower (249):
HLA-B, TSPAN3, WFDC2, ZNF586, PBXIP1, GCA, PLCB4, STK17A, SPA17, GDE1, MCOLN1, TNIP1, SET, MMP1, VNN1, LEFTY1, PSMD10, ADD3, METTL9, G0S2, DDX3Y, YME1L1, RIT1, ATP8A1, GUCY1A1,
FAM149A, PDIA6, S1PR4, GPSM2, TNNC2, KRCC1, ALDH8A1, EIF3F, PUF60, ZMAT3, MET, ATP6V1D, ALCAM, SH3BGRL3, PLEKHA5, SAT1, BHMT, TXNIP, CCNG1, PDZK1, FNDC3B, CTSO, EIF3E, RBKS, HMG20B,
ITGAE, NQO1, LMBRD1, NFATC3, CASK, OAS1, CLDN3, FN1, BEX4, TPBG, ECT2, CRIP1, RELN, CLNS1A, LTB, R3HDM4, CEMIP2, KRT18, PAX5, KCNJ16, MFAP2, KIT, ASPH, TNFRSF11B, VCAN,
PTP4A3, LXN, BIN1, AIDA, LRP2, VPS72, KDM5D, BANK1, FBN2, AREG, ST14, RCBTB2, ARAF, SULF1, SERPINA1, PDGFD, FXYD5, CKB, PPARG, SULT1C2, RABGAP1, JUP, FBXL5, BPGM, LACTB2,
ABHD6, YWHAZ, TRIM22, SMAGP, IMPA2, AMACR, DCPH1, TGIF1, COL9A3, TMBIM1, CXCL14, RCBTB1, IFITM2, PRAME, TBL1XR1, LAMC2, FNTA, DSP, WDR45, PLOD2, GPX4, VIM, KLHL24, CLTA, DCLRE1C,
CCDC90B, CRYAB, CDC50A, MB, KCNJ15, MAP4K4, SWAP70, TIMM17B, TIMM9, UPP1, NMI, QPRT, CD96, TMEM50B, DEPTOR, MYO6, MAT2B, FRMD4B, FAM13A, WAC, AKR1C3, MLXIP, CTSZ, IL2RG, STK38,
MYCBP, CHST15, DIPK1A, IFITM1, TOR1A, GCC2, SLC3A1, POSTN, SPP1, PLEKHB1, MAGEA3, CAPRIN1, UBE2G1, SIRT3, ZSCAN18, FGD6, PCCA, ELF3, AMPD3, CHN1, NCOA2, KLHL9, MAPK1, BCR, HSPA8,
BBOX1, USH1C, ACLY, DAZAP2, PIK3IP1, SLC35A2, IPO13, PERP, USP9Y, VTCN1, MAN2A1, PRKCQ, LDHB, KLHDC2, FHL1, ATP8B1, RCN2, HGD, GLS, CXCL8, ACTA1, ELK3, ORAI3, CCDC28A, UBE2C,
RNF13, CRYZ, DKK1, CAPN6, HLA-DMA, EHHADH, CD52, NT5E, CASP4, ANXA1, CCNG2, TUBB2B, PRKACB, GALNT12, ACVR1, SC5D, KIAA0753, TMT1A, EPCAM, MDK, TRAM1, UGP2, SSBP2, CFI, FXR1,
CCN2, EIF1AY, YPEL5, THBS1, SCGB1D2, TACSTD2, ACSM3, CRABP1, FXYD2, SCGB2A1, ECM1, CD46, BDH2, LYN, NPC2, IFI16, SALL1, HSPA2, MLLT3, EED, LDB3, TTN, AOC1, BLNK

Gene set: Debrisoquine
